# GSE196699_2_v_5_prdm16_mouse

Organism: Mus musculus (genes given as human orthologs)
Source: Harmonizome dataset RummaGEO Gene Perturbation Signatures
Set type: gene perturbation
Association: gene-gene perturbation associations by differential expression of genes across RNA-seq samples from NCBI GEO
Measurement: gene expression by RNA-seq

wt+shscr+vehicle inguinal white adipoctyes mrna rep. strain c57bl/6 wild type perturbation scramble shrna vehicle adipocytes vs prdm16 ko+shscr+vehicle inguinal white adipoctyes mrna rep. strain c57bl/6 knockout perturbation scramble shrna vehicle adipocytes (RummaGEO, )

Increased expression (204):
ACSL4, ADCY7, ADORA2B, AGRN, AMOTL2, ANO2, ANXA4, ANXA7, APOBEC1, APOD, ARHGAP11A, ARMC12, ASB6, ASPN, ASS1, AZIN2, B4GALT7, BCL11B, BGN, BHLHE40, BRINP3, BROX, C1QTNF3, CALM1, CALR,
CCND2, CCNG1, CCT4, CD44, CD47, CDS2, CFAP36, CFLAR, CIT, CMPK2, COL8A1, CXCL14, CYBC1, CYP51A1, DCAF7, DCST2, DHX58, DIAPH2, DKK2, DNASE1L1, DYNC1I2, E2F6, EEIG2, EFCAB3, EHD4,
EMP1, EPHX1, ESYT1, EXD2, EZR, F2R, FAM107B, FANCD2OS, FBLN5, FBXO32, FGF10, FGF2, FGF7, FGL2, FST, FZD1, FZD5, FZD6, GALK2, GALNT2, GAS6, GBA1, GFRA1, GNAI2, GPR149,
GPX3, GREM2, GSTO1, HAND2, HDAC4, IDNK, IFI27L2, IFIH1, IGF1, IGF2BP1, IL1RN, IL33R, INHBA, IRF7, IRX2, ITGAV, ITPRIP, KCNK10, KEAP1, KIF3B, KIF4A, LAMA2, LAMP1, LAYN, LGALS3BP,
LGR5, LRP8, MAGEE1, MAP2K1, MIGA1, MLKL, MOV10, MPP1, MX1, NCEH1, NFATC4, NFKBIZ, NIBAN2, NMNAT2, NPEPL1, NR4A1, NR4A2, NR4A3, NRCAM, NSDHL, NTN4, NUSAP1, OAS3, OSBPL3, PARP11,
PCDH19, PCGF2, PCSK9, PDE8B, PDGFD, PGK1, PIGS, PIMREG, PLA2G4A, PLTP, PMEPA1, PMP22, PRDX5, PRKAR2A, PRNP, PRRG4, PSMA1, PTGFRN, PTPN9, RASSF2, RBM43, RBM47, RFTN1, RNASE4, RNF114,
RNF31, RNPEP, RO60, ROCK2, RRM2, RSAD2, SAMHD1, SASH1, SEC22C, SELENOP, SEPTIN8, SETDB2, SLK, SNX18, SOCS7, SP100, SPAG17, SPATA32, SPP1, SPRY1, STAT1, STXBP1, STXBP2, SULF1, SURF4,
TAP1, TBC1D13, TENT4A, TENT5A, TEX264, THBD, THY1, TINAGL1, TMED8, TMEM106A, TMTC3, TNFSF15, TOP1, TOR3A, TRIB2, TRIM25, TSPAN7, TTC7B, UAP1, UBA7, UBXN2B, UGCG, USP2, VDR, VMP1,
VPS37A, WDR35, XAF1, XXYLT1

Decreased expression (222):
ABCG2, ACAA2, ACACB, ACO1, ACO2, ACSL1, ADAMTS2, ADAMTS5, ADCYAP1R1, ADIPOQ, ADIPOR2, ADRA1D, AGAP2, AGPAT2, AIFM2, ALCAM, ANKRD6, ANPEP, APCDD1, ARHGEF17, ASPHD2, ASPNAT, ATG12, ATP1B1, ATP2A3,
ATXN7L3B, B4GALT2, BACH2, BKGD, BNIP3, CA3, CACNG7, CAP2, CD36, CDC45, CDO1, CEMIP, CHD7, CHDH, CIART, CIDEC, CLSTN3, CLUH, COL15A1, COL27A1, CRIPTO, CTSC, DAAM2, DAPK1, DCHS1,
DCLK1, DDX17, DGAT1, DLAT, DLGAP1, DLK1, DOC2B, EHHADH, ENPEP, ENPP2, EPB41L1, EPHA3, EPHB2, EPHX2, ERO1A, FABP5, FAM13A, FASN, FBN2, FERMT1, FHDC1, FLNC, FNBP1L, FSTL1, FZD2,
GALNT16, GATA6, GCK, GJD3, GLIPR1L2, GNAI1, GOT1L1, GPAT3, GPM6B, GREM1, GRIA4, GTF2IRD1, H6PD, HDGFL3, HMCN1, HVCN1, IGF2, IGFBP4, IGFBP5, ILDR2, INSIG1, IPO7, ITGA9, ITGB3, JAG1,
KCNK3, KCTD12, KLF13, KLHL22, KLHL24, KLHL29, LBH, LGALS12, LIPE, LRRC8B, LTBP3, LVRN, MAML3, MAP2, MAPK8IP2, MBTPS1, MCC, MDC1, MDK, MEGF10, MEST, MICAL3, MMP2, MRO, MTHFD2,
MYCBP2, MYCL, MYO1B, N4BP2, NABP1, NCKAP1, NDRG2, NFIB, NFIC, NGEF, NGFR, NOCT, NPR3, NPTX1, NPTXR, NRG1, NTN1, OR14J1, OSBPL6, OSR2, OTOP1, OXSR1, P2RX3, PAF1, PAMR1,
PARD3B, PAWR, PC, PDE1A, PDE1B, PEAR1, PEG10, PKP1, PLCD1, PLCE1, PNPLA2, PODXL2, POLG, PPARA, PPARGC1A, PPP1R9A, PRR33, PRTG, PTPN3, PTPRS, RBPJ, RCOR2, RETSAT, RGMA, RGS17,
RNF19A, ROBO1, RSPO2, SARDH, SCARA3, SDK1, SEMA6D, SERPINE2, SERPINF1, SFRP4, SLC14A1, SLC1A3, SLC2A4, SLC35G6, SLC38A1, SLC7A1, SNTB1, SOD2, SORT1, SPATA22, SPEG, SPON1, SRM, ST3GAL2, ST7,
STAG3, STC2, SYNM, SYT11, SYTL2, TEC, TENM3, TET3, THRB, THRSP, THSD7A, TOM1L2, TRAM1L1, TRHDE, TRIM66, TSPAN15, UNC5B, UNC5C, VAT1L, VLDLR, WIPI2, ZFPM2

Study: GSE196699
Link: https://rummageo.com/term-search?q=GSE196699
